Gene set: Folic acid_H4
Species: Homo sapiens
Database: Harmonizome dataset Tahoe Therapeutics Tahoe 100M Perturbation Atlas
Description: Folic acid perturbation in H4 cell line (Tahoe Therapeutics)
Set type: drug perturbation
Association: gene-drug perturbation associations by differential expression of gene following drug perturbation
Measurement: gene expression by RNA-seq

Increased expression (100):
COL6A3 NLGN1 DGKD SLC7A11 MKI67 IGF2BP3 TXNRD1 SMAD3 PKM RUNX1 NAMPT MSN FAM13A PTK2 ANLN NAV2 GBE1 MAP1B ZNF638 TEAD1 MAP4K4 HUWE1 ANKRD28 ANXA2 IMMP2L
CKAP5 ANKRD36 FOXJ3 TOP2A FAM219A ATXN1 DNMBP CEP112 MGAT5 COA1 NDRG1 PPFIBP1 ASPM MBNL1 YWHAG RNF220 PDE8A USP47 KIF4A BLTP1 USP24 SMYD3 GALNT2 YEATS2 UMAD1
RNF216 XPO1 ARID1A PICALM METTL15 NR3C1 NFE2L1 GLIS3 H1-2 FAM20C PHC3 SHB FTO ETV6 PLOD2 DST SPRED1 ARID2 FNDC3B KPNA4 GYS1 RBM39 CENPF JMJD1C POLR2A
GSK3B PTPRD SPRED2 KLF7 KYNU EEF2 SNX13 PHC2 SSBP2 AVL9 RNF213 ADAM9 HJURP MYH9 CALN1 PTPRJ HELZ BIRC2 EEF1A1 TNKS PDE4D AFF1 PCBP3 PHF21A RNF145

Decreased expression (100):
VIM, HSP90B1, ZC3HAV1, MT2A, TMSB10, NALF1, B2M, IGFBP3, HLA-B, FN1, GAPDH, HSPA5, SEMA5A, TPT1, GARS1, IGFBP5, GRB10, SDK1, INHBA, CALD1, PTGS2, RABGEF1, EIF1, LOX, KCNMA1,
LMAN1, GFPT1, TGFBI, PRSS23, PMAIP1, FTL, CLMP, DTNA, TIMP3, RPS24, RPL34, HDAC9, RPS8, GNAS, PDIA3, RPS19, GNB1, SDC4, IGF2, TIMP1, RPL35A, SERPINE1, RPS3, S100A6, RIGI,
RPS6, CCND1, HILPDA, EGR1, HLA-A, HLA-C, HYCC1, RPL9, PDLIM5, NUCKS1, NAP1L1, S100A10, IFIT2, RPLP0, AKAP12, RSL1D1, LIMS1, CEMIP, RACK1, IL1RAPL1, TMEM158, EGFR, ZSWIM6, RBMS3, TMED3,
CCNI, POFUT4, RPL12, RPL36A, HSP90AB1, INTS6, RPL19, TMSB4X, PTMA, ASPH, HSP90AA1, SOX5, CREB5, TPI1, TMED9, KDELR2, CHCHD2, XYLT1, LRRFIP1, TRIM56, RPL23, DHRSX, TMEM132B, HIP1, MMP12
